# ZNF782

Organism: Homo sapiens
Source: CM4AI KOLF21J CRISPRi Gene Perturbation Atlas, Harmonizome

Up-regulated genes (223):
GFI1, MIA, NDFIP1, IZUMO1R, OSBPL8, MED31, SEMA3B, NUDT18, SOWAHA, CNEP1R1, OR1L8, ZNF716, UBE2E2, TMEM132D, VASH2, LCN12, ROBO4, TNFRSF19, ARL3, HLA-G, HPS4, RTN4RL1, ETNPPL, POU4F1, GNLY,
CAD, SLC11A1, SLC5A11, YWHAG, SPNS2, GLUD2, TRIP12, DENND2A, LDB3, TM4SF20, TPSB2, ZC3H11A, TBC1D10C, ADRA2A, PDF, EWSR1, PAGE2B, CD86, SHOX, SLC25A45, TPPP, GABRR2, FGF18, DAW1, TMEM59L,
RGCC, SLC45A1, VEGFD, SPINK6, ABCB11, SLC6A20, TRPC5OS, LRRN4, OCM2, FNDC3A, LOC124903317, MBOAT4, TSPAN8, APOBEC3H, ROM1, TLDC2, LRRC10B, PTPRC, PCDHA1, PLN, FIS1, CATSPERE, DNAH2, EIF3M, WDR87,
SLC45A2, TPBG, APOB, NICN1, DAND5, FCER1G, MCOLN1, MOSPD3, SPMIP3, CTAG2, TUBA3D, CPLX3, LOC124902436, SPATA2L, CXCL13, H1-8, ITK, MYADML2, FGF7, TFAP2A, MLANA, DEUP1, RTBDN, IL10RA, RGPD3,
FRMD1, RMDN3, BLNK, CBLIF, CTSF, MOAP1, C10orf71, ZNF578, PEAK3, PHOSPHO1, ODF2, SERPINA10, TP53INP2, AMN, CLDN14, NLRP14, MRPS7, GREP1, ALOX5AP, FOXC1, LPA, TUBB8, CA4, ZCCHC12, ALOXE3,
RPSA2, AMBRA1, CD8B, RGSL1, SEMA3F, OPRK1, DBH, DNAJB13, TSGA10IP, MYBPHL, GTSF1, PLA2G12B, OSTN, CLEC5A, SETD7, TMEM119, CLCF1, UGT3A1, BTG4, CTTNBP2NL, LYRM2, ALLC, SCAF11, PCDHAC1, LMNTD1,
CD68, ATP6V1C1, ZWINT, DDX4, SYCP2, SLC22A25, ALDH1A2, TCEAL8, C19orf38, SLC38A6, MEIOSIN, C1orf232, UBQLNL, F9, IFT22, SHC4, ACKR1, KL, A1CF, FCGBP, TMEM191B, SBNO2, CDK5R2, PIM2, CCR9,
BTBD16, NOTCH2NLR, OOSP3, PCDHA3, PCDHGB7, KLHL31, ROPN1, FXYD2, TEKTL1, GAL3ST2, CYB5A, CLDN2, CDH22, MRTFA, RMI1, FNDC1, ZNF593OS, IL12A, LINC02798, SPDYC, KLF13, REP15, TPBGL, ZBTB18, SPIC,
ESPNL, ZMYM2, WDFY3, CYP4V2, PRELP, ABCD2, OXT, CSPG4, TAS2R42, STKLD1, DUSP6, COL7A1, CACNG3, NECTIN4, LILRA6, NBPF8, KCNN4, POU5F2, WDR97, TSEN34, PLA2G5, LTF, SDR16C5
